Organism: Homo sapiens
Source: KEA3, L1000FWD kinase drug targets library
Content: genes that change under drugs that target the kinase (L1000)

Genes (406):
TGFBR2, VPS28, LEF1, MARCHF3, GGT1, PAK1, PRNP, GAL, IDI1, AKR1C1, TBCD, COX7C, DYNC1I1, DPEP1, LPL, NLK, ARRB1, TNFSF10, AREG, HACD2, EMP1, VTCN1, LHFPL2, CXCL8, ZYX,
CDK19, SLC35E1, SLC38A4, LST1, ITGA6, BBOX1, LPIN1, COG7, TOM1L1, ADCY1, DIO1, PMEPA1, CCDC47, PIK3R1, YME1L1, KRT23, LBH, SPON1, AMPH, COPS7A, ACSL1, ARMCX2, GPM6B, S100A9, NTRK2,
PTX3, CD302, KCTD14, ADCY9, PDE4DIP, CEBPB, SLC35D1, CSNK2A2, CACNA2D3, ADAM28, C1S, GABRP, PAX5, LGR5, MARCO, STK39, PELI1, PDIA3, NRIP3, QPCT, CD9, CD200, ZNF652, ENC1, CLCA1,
APLP2, TNFSF4, SORBS3, PLAAT4, FZD5, CSRP2, F2RL1, SMARCA1, DSP, DNASE2, MAST4, ID1, FXYD3, RBP4, FABP5, RIPK4, QDPR, APBB2, IGFBP7, FBXO11, CLNS1A, CLEC11A, CTSH, ATP2B1, OSR2,
MUC4, SERPINB5, GPD1, CPE, MID1, EMP2, EFS, BCAP31, CXCL6, TSPYL5, YWHAZ, MVP, MAZ, S100A1, MMP7, GARS1, CNR1, HLA-DQA1, MME, FHL1, IQGAP2, KRT5, RSF1, KCNE4, NDUFC2,
KRT17, SOD2, ACLY, TLE4, FHOD3, CX3CR1, LDHB, FOLH1, KIF5B, TFF3, ELANE, AUTS2, GTF2H3, GFRA1, GLDC, UBE2S, CD24, TERF1, CXCL14, SLC12A2, CASP7, ID4, TPBG, FN1, CEACAM7,
PDIA4, SLC1A4, NAMPT, RAB27A, S100P, PAPSS1, FASTKD5, SEMA3C, WSB2, TMEM176B, ITGA4, DNAJB6, POSTN, HSP90B1, GNA11, APOD, ADH1C, PRKACB, H2AZ2, CP, NECTIN3, AKR1C2, SPINK1, STMN2, TCF4,
TXNDC9, MYBPC1, HES1, TFF1, RCAN2, HAL, MPO, LDOC1, PYCARD, TFAP2A, CNN3, COL18A1, PTPRZ1, MDC1, CHST2, SLC2A10, MYH10, CHIT1, SRGN, NQO1, EIF5A, PDLIM2, SFRP1, RHOQ, BACH2,
NEDD9, PRKD3, SLC2A3, CDC42, CCT6A, ALG8, FCGR3B, ATP1B3, CLEC5A, GGTLC1, AQP3, BMP2, HLA-DQB1, CST6, SLC75A1, KRT7, CX3CL1, FABP6, MRPS28, MLF1, SUPV3L1, DNMT3B, PSPH, BHLHE41, CRYAB,
HMGA1, MAP7, TXNIP, CXCR4, CCNB1IP1, SCD, ASMTL, FLRT3, SLC16A1, KANK1, ATF3, COCH, NONO, KMO, ADAMTS1, SRI, NARS2, SATB2, SCYL3, IVNS1ABP, KRT19, SLC4A4, PROM1, CA12, ADARB1,
KPNB1, EZR, ZNF665, MYO6, ENPP4, OAT, FRAT2, ID3, IFNGR1, STXBP2, IFIT1, ITGBL1, TMEM47, SRC, PTGS1, SH2B3, PERP, CREB3L1, MUC2, KLK6, RARRES2, EGR1, PRELP, C1R, GALNT7,
MGP, SNX10, CTNNB1, YWHAE, CFD, MREG, CDC20, KRT81, CYBA, EREG, PCMTD2, UCP2, CTSS, IGLL1, MAPT, INHBA, PGK1, MBNL3, PLVAP, PCSK6, PLK1, AMOTL2, ATP5ME, FRZB, GZMB,
CYP51A1, KRT15, DCN, RFC5, GREM1, CFB, FKBP11, LRRN3, FLRT2, TOX, PLEKHB1, PLCB1, CSTA, KCNN4, CA2, SPATS2L, DKK1, ABHD3, CLEC2B, SCUBE2, NEDD4, PCSK1, GPATCH8, SLC24A3, ENTREP1,
SCAF4, KLHL24, DBT, MPHOSPH9, GNAQ, SOX9, PNMA2, CKB, HSPA2, SELENOW, CYP1B1, DNAJC6, CFHR2, TRHDE, THAP12, AKR1B10, PLEKHJ1, CH25H, TGM4, RHOBTB3, RGS1, FCGR1BP, PTGDS, S100A8, PCP4,
TNFAIP6, RAB4A, HSD17B2, FABP4, HMG20B, CACNB2, CXCL1, EIF2S3, NUDCD3, SLC26A3, SEL1L3, AGT, MSMB, CPT1A, IGFBP2, CLIC4, ERBB4, AMIGO2, PSMD2, MRPS30, ORM1, SGMS1, EMX2, PDCD4, IMPA2,
FGFR3, GNS, LRIG1, ABL1, RIN2, HERPUD1, CFH, LTBP3, VSNL1, PMP22, SYNE3, TRIM29, DCX, KRT14, GSN, SCG5, SNCAIP, PDE4B, NAP1L1, BPIFA1, CTSZ, CALM1, SERF2, NXN, TPD52L1,
LDB3, DST, SLC7A7, LY96, DESI2, MFAP5

Set: PRKACA CPC005 VCAP 24H:BRD-A15070535-323-02-1:10
